Gene set: AB-87-LJ34_1uM
Species: Homo sapiens
Database: Harmonizome dataset NIBR DRUG-seq U2OS MoA Box Gene Expression Profiles
Description: Dose=1uM, (Z)-3-(5-((5-(4-nitrophenyl)furan-2-yl)methylene)-4-oxo-2-thioxothiazolidin-3-yl)propanoic acid targeting KRAS, AXIN1 (Novartis, 1641056)
Link: https://pubchem.ncbi.nlm.nih.gov/compound/1641056
Set type: drug perturbation
Association: gene-drug perturbation associations by differential expression of gene following drug perturbation
Measurement: gene expression by RNA-seq

Increased expression (5):
RPLP1, MT1E, TOMM5, MYL12B, RBX1

Decreased expression (12):
- RPL11 (ribosomal protein L11)
- ZNF740 (zinc finger protein 740)
- MYL6 (myosin light chain 6)
- PPDPF (pancreatic progenitor cell differentiation and proliferation factor)
- SF3B6 (splicing factor 3b subunit 6)
- CDC20 (cell division cycle 20)
- RPS14 (ribosomal protein S14)
- MAGED1 (MAGE family member D1)
- RXYLT1 (ribitol xylosyltransferase 1)
- PMEPA1 (prostate transmembrane protein, androgen induced 1)
- INTS4 (integrator complex subunit 4)
- NFKBIA (NFKB inhibitor alpha)
